Organism: Homo sapiens
Source: Enrichr library Old CMAP
Set type: genes differentially expressed after treatment with a drug or compound
Resource: http://www.broadinstitute.org/cmap/

Up-regulated or higher (100):
GNG13, DDX60, ATF3, SPTLC3, LILRB2, PER1, NR4A2, PPFIBP2, STEAP4, RERE, IFIT1, CXCR4, URB1, GP2, HNF1B, ULBP1, SFRP4, RPL10L, GPR68, LILRA1, CMAHP, FRZB, CTIF, PKD2L2, TGFB2,
MAPK7, IRF4, DOCK6, CEACAM7, TSPOAP1, RELB, AKR1C4, TSPAN9, ITGB3, LIF, RPGRIP1L, PDE10A, ANPEP, AHSG, RHOBTB2, IRS2, MEG3, SP1, COPG2IT1, VPS37A, KCNC1, SEMA3B, INHBE, HAO2, HDAC9,
H1-6, EXPH5, SH3BP1, FLT3LG, PTK7, HOXB6, CACNA1G, GPATCH4, LMNA, CHAC1, FLG, DDIT4, TCP11, GRM1, OR2H2, CDH2, EPYC, ASCL1, NAALAD2, COL6A1, ACTL8, MAOA, KCND3, DMRT1, OASL,
PTGDS, ELOVL2, FGFR1, GMPR, NR4A1, CCDC40, HR44, OLAH, SP100, ZNF280A, RPL10, SNTG1, LOC100287322, SULT1E1, DDIT3, PBX2, GNA15, MAU2, PRAMEF11, MRTFA, IL2RG, CYP2A6, NFATC1, MAFF, RGS12

Down-regulated or lower (100):
ABHD17B, ACADSB, ALDH1A3, ARHGDIG, ARID3B, ASH1L, BCL11B, BCL9, CA5BP1, CAMK1, CAPN5, CDK5RAP2, CHKB, CIDEB, CISH, CNNM4, CORO7, DDX31, DMTN, DYNC2H1, EFNA3, ETAA1, EXD3, FKBP10, GABRA2,
GBP2, GID4, GIT1, GRTP1, H1-4, H2AC18, HIRA, HTRA1, IDI2-AS1, KAT2A, KBTBD4, KLHL26, LDHB, LIG4, LIME1, LIN7B, LOC100288007, LOC100288387, LOC100288939, LYZ, LZTR1, MBTPS2, MCMBP, MICAL3, MTCL1,
MTNAP1, NAP1L2, NDE1, NDST2, NEK11, NPIPB3, OPA3, PALS2, PCF11, PDZD8, PLCB3, POLL, PRKCD, PRR14L, PRRG2, RBM38, RFTN1, RGS20, ROBO1, SDC3, SECTM1, SMCO4, SMIM14, SPRY2, SRD5A3,
STON1, STX1A, SYCP2, TAP1, TBL1XR1, TBL3, TDRD1, TLN1, TMC7, TMEM183A, TNFRSF11A, TRMU, TTLL1, USP18, VAV1, WDR7, XYLT2, ZBTB22, ZDHHC11, ZKSCAN3, ZNF205, ZNF227, ZNF250, ZNF665, ZSCAN26

Gene list: clorgiline-3219
